Organism: Homo sapiens
Source: Harmonizome dataset Carcinogenome Chemical Perturbation Carcinogenicity Signatures
Set type: small molecule perturbation
Association: gene-small molecule perturbation associations by differential expression of gene following small molecule perturbation
Measurement: gene expression by L1000 assay

Increased expression (10):
- SNAP25 (synaptosome associated protein 25)
- EAPP (E2F associated phosphoprotein)
- AMDHD2 (amidohydrolase domain containing 2)
- AGL (amylo-alpha-1,6-glucosidase and 4-alpha-glucanotransferase)
- RELB (RELB proto-oncogene, NF-kB subunit)
- SPAG4 (sperm associated antigen 4)
- TLCD3A (TLC domain containing 3A)
- PNOC (prepronociceptin)
- MOK (MOK protein kinase)
- COMP (cartilage oligomeric matrix protein)

Decreased expression (14):
TARBP1, POLR2I, PLK1, TNIP1, KIF20A, LDHD, COX6B1, SGK1, DNAJA3, NOSIP, PSENEN, TBCB, TMEM147, GDF15

Gene list: CRCGN016_MCF10A.TP53.M_24H:A10
1-benzyl 2-butyl phthalate 101.51 um perturbation at 24 h in MCF10A.TP53.M (Carcinogenome)
